Gene list: BRD-K09991945_GSK-3-inhibitor-II_MCF7_24_h_10_um
Species: Homo sapiens
Database: Harmonizome dataset LINCS L1000 CMAP Signatures of Differentially Expressed Genes for Small Molecules
Set type: small molecule perturbation
Association: gene-small molecule associations by differential expression of gene following small molecule perturbation
Measurement: gene expression by L1000 assay

Increased expression (52):
- FABP7 (fatty acid binding protein 7)
- HEATR1 (HEAT repeat containing 1)
- RPS4Y1 (ribosomal protein S4 Y-linked 1)
- COL15A1 (collagen type XV alpha 1 chain)
- SFRP1 (secreted frizzled related protein 1)
- ACAA1 (acetyl-CoA acyltransferase 1)
- SERPINA5 (serpin family A member 5)
- KRT16 (keratin 16)
- KDM5D (lysine demethylase 5D)
- IL32 (interleukin 32)
- FBLN1 (fibulin 1)
- EMP1 (epithelial membrane protein 1)
- IL17RB (interleukin 17 receptor B)
- SERTAD2 (SERTA domain containing 2)
- SCARB1 (scavenger receptor class B member 1)
- TMEM131L (transmembrane 131 like)
- CEACAM1 (CEA cell adhesion molecule 1)
- TMEM97 (transmembrane protein 97)
- TSPAN7 (tetraspanin 7)
- EIF1AY (eukaryotic translation initiation factor 1A Y-linked)
- PLPP3 (phospholipid phosphatase 3)
- NPR3 (natriuretic peptide receptor 3)
- S100A7 (S100 calcium binding protein A7)
- CXCL14 (C-X-C motif chemokine ligand 14)
- SERPINE2 (serpin family E member 2)
- XYLT1 (xylosyltransferase 1)
- AREG (amphiregulin)
- TUBB2B (tubulin beta 2B class IIb)
- CD24 (CD24 molecule)
- KRT6B (keratin 6B)
- PTX3 (pentraxin 3)
- RCAN1 (regulator of calcineurin 1)
- GAL (galanin and GMAP prepropeptide)
- ELOVL5 (ELOVL fatty acid elongase 5)
- TGFBR3 (transforming growth factor beta receptor 3)
- STC2 (stanniocalcin 2)
- HPGD (15-hydroxyprostaglandin dehydrogenase)
- FABP5 (fatty acid binding protein 5)
- SPRR1A (small proline rich protein 1A)
- FDFT1 (farnesyl-diphosphate farnesyltransferase 1)
- DDX3Y (DEAD-box helicase 3 Y-linked)
- MTCL1 (microtubule crosslinking factor 1)
- PHLDA2 (pleckstrin homology like domain family A member 2)
- SERPINA3 (serpin family A member 3)
- AGT (angiotensinogen)
- S100A9 (S100 calcium binding protein A9)
- CYB5A (cytochrome b5 type A)
- SFN (stratifin)
- GPM6B (glycoprotein M6B)
- 1060P11.3
- TAGLN (transgelin)
- SCD (stearoyl-CoA desaturase)

Decreased expression (54):
- ADIRF (adipogenesis regulatory factor)
- ANKMY2 (ankyrin repeat and MYND domain containing 2)
- BHLHE41 (basic helix-loop-helix family member e41)
- BLNK (B cell linker)
- BZW2 (basic leucine zipper and W2 domains 2)
- CDKN1A (cyclin dependent kinase inhibitor 1A)
- CEP55 (centrosomal protein 55)
- CLEC11A (C-type lectin domain containing 11A)
- CPB1 (carboxypeptidase B1)
- CPE (carboxypeptidase E)
- CTNND1 (catenin delta 1)
- CYBA (cytochrome b-245 alpha chain)
- DMTF1 (cyclin D binding myb like transcription factor 1)
- EVI2A (ecotropic viral integration site 2A)
- FCGBP (Fc gamma binding protein)
- FGF13 (fibroblast growth factor 13)
- FIS1 (fission, mitochondrial 1)
- FLRT2 (fibronectin leucine rich transmembrane protein 2)
- GNG11 (G protein subunit gamma 11)
- GOLGA8A (golgin A8 family member A)
- GOLGA8B (golgin A8 family member B)
- GPX3 (glutathione peroxidase 3)
- GRAMD1C (GRAM domain containing 1C)
- HGF (hepatocyte growth factor)
- HLA-DQA1 (major histocompatibility complex, class II, DQ alpha 1)
- HSPA1A (heat shock protein family A (Hsp70) member 1A)
- ID1 (inhibitor of DNA binding 1)
- ID3 (inhibitor of DNA binding 3)
- IFRD2 (interferon related developmental regulator 2)
- IGL (immunoglobulin lambda locus)
- IPO13 (importin 13)
- JCHAIN (joining chain of multimeric IgA and IgM)
- LPAR6 (lysophosphatidic acid receptor 6)
- MDK (midkine)
- MSLN (mesothelin)
- MSMB (microseminoprotein beta)
- NDN (necdin, MAGE family member)
- NPTX2 (neuronal pentraxin 2)
- PAEP (progestagen associated endometrial protein)
- PCP4 (Purkinje cell protein 4)
- PKIA (cAMP-dependent protein kinase inhibitor alpha)
- PRKCI (protein kinase C iota)
- QPCT (glutaminyl-peptide cyclotransferase)
- SCG5 (secretogranin V)
- SCNN1A (sodium channel epithelial 1 subunit alpha)
- SEMA3C (semaphorin 3C)
- SHB (SH2 domain containing adaptor protein B)
- SOCS2 (suppressor of cytokine signaling 2)
- TFPI2 (tissue factor pathway inhibitor 2)
- TM9SF3 (transmembrane 9 superfamily member 3)
- TSPAN8 (tetraspanin 8)
- WT1 (WT1 transcription factor)
- XIST (X inactive specific transcript)
- ZNF185 (zinc finger protein 185 with LIM domain)
